# CPC019 VCAP 6H-BRD-K03651937-10.0

Organism: Homo sapiens
Source: Enrichr library LINCS L1000 Chem Pert
Set type: genes differentially expressed after treatment with a drug or compound
Resource: https://clue.io/

Up-regulated or higher (17):
RAD51C, APOE, CRB1, AMZ2, ASPH, CSNK1A1, C5, MNAT1, DAXX, CALML4, CD59, ATP5MJ, NOTCH1, CSNK2A1, ALG8, B9D2, SLC35F6

Down-regulated or lower (17):
- ADA (adenosine deaminase)
- CMAS (cytidine monophosphate N-acetylneuraminic acid synthetase)
- COMMD8 (COMM domain containing 8)
- CREM (cAMP responsive element modulator)
- EHD3 (EH domain containing 3)
- INO80B (INO80 complex subunit B)
- ITGB1BP1 (integrin subunit beta 1 binding protein 1)
- MVB12B (multivesicular body subunit 12B)
- OSBPL7 (oxysterol binding protein like 7)
- PCBD1 (pterin-4 alpha-carbinolamine dehydratase 1)
- PRPF18 (pre-mRNA processing factor 18)
- PRR5 (proline rich 5)
- SFN (stratifin)
- SNHG20 (small nucleolar RNA host gene 20)
- SYNRG (synergin gamma)
- TALDO1 (transaldolase 1)
- TANC2 (tetratricopeptide repeat, ankyrin repeat and coiled-coil containing 2)
